CPC006 SKLU1 6H-akt inhibitor iv-10.0
Homo sapiens, Enrichr library LINCS L1000 Chem Pert

Set type: genes differentially expressed after treatment with a drug or compound
Resource: https://clue.io/

Up-regulated or higher (85):
ZNRF4, POLR1HASP, TJAP1, ZNF768, CCL5, ID4, ASPN, PTMA, ID3, ATP2C1, BMP7, RELB, SPICE1, AOX1, NQO2, LY75, NPC2, TMEM109, RTN3, NPM1, NR3C1, TRPM3, C5, WSB1, HSP90B1,
PCDH7, NPRL3, NTRK2, CALU, SLC29A1, ARID4B, TAOK2, ABCA5, CDK1, EHMT1, TRIM13, TATDN2, HIGD2A, KLHL26, ELAC2, TSPAN6, ABHD6, LOC339290, AGL, CFH, FFAR2, CALM1, SIGLEC8, BNC2, DCUN1D4,
CCL25, KIF5C, EPHA3, MLEC, ADH5, SLC30A10, DENR, DDR2, ZNF839, COQ8A, SPR, CALHM2, EDA, BET1, ITGBL1, SLC22A1, RFX1, LHCGR, CA4, LAMA5, FBXL12, PTK2B, GAPDH, PLEKHH3, AP3S2,
MAB21L1, ZP2, ITCH, MVB12B, NPAS1, DICER1, NOX4, PLSCR2, SLC38A7, HDAC6

Down-regulated or lower (70):
- ACTL7A (actin like 7A)
- ADD3 (adducin 3)
- AHNAK (AHNAK nucleoprotein)
- AKAP13 (A-kinase anchoring protein 13)
- ALDH3B1 (aldehyde dehydrogenase 3 family member B1)
- AMDHD2 (amidohydrolase domain containing 2)
- ANO10 (anoctamin 10)
- ANXA11 (annexin A11)
- ARAP2 (ArfGAP with RhoGAP domain, ankyrin repeat and PH domain 2)
- ARL3 (ARF like GTPase 3)
- ATF7IP (activating transcription factor 7 interacting protein)
- ATP6V1D (ATPase H+ transporting V1 subunit D)
- ATP7A (ATPase copper transporting alpha)
- ATXN7L1 (ataxin 7 like 1)
- BLMH (bleomycin hydrolase)
- BST1 (bone marrow stromal cell antigen 1)
- C19orf53 (chromosome 19 open reading frame 53)
- C6orf62 (chromosome 6 open reading frame 62)
- CAPRIN2 (caprin family member 2)
- CCDC22 (CCC complex scaffolding subunit CCDC22)
- CEP85 (centrosomal protein 85)
- CEP97 (centrosomal protein 97)
- CETN3 (centrin 3)
- CFAP298 (cilia and flagella associated protein 298)
- CFLAR (CASP8 and FADD like apoptosis regulator)
- CHD3 (chromodomain helicase DNA binding protein 3)
- CHL1 (cell adhesion molecule L1 like)
- COL18A1 (collagen type XVIII alpha 1 chain)
- CYP1A1 (cytochrome P450 family 1 subfamily A member 1)
- CYP2C9 (cytochrome P450 family 2 subfamily C member 9)
- DENND3 (DENN domain containing 3)
- DHX29 (DExH-box helicase 29)
- DKFZP434A062 (uncharacterized LOC26102)
- DRAM1 (DNA damage regulated autophagy modulator 1)
- DSP (desmoplakin)
- EED (embryonic ectoderm development)
- EIF4EBP1 (eukaryotic translation initiation factor 4E binding protein 1)
- ELK4 (ETS transcription factor ELK4)
- EPHB1 (EPH receptor B1)
- ERN1 (endoplasmic reticulum to nucleus signaling 1)
- EVA1B (eva-1 homolog B)
- F3 (coagulation factor III, tissue factor)
- FAM53B (family with sequence similarity 53 member B)
- FEN1 (flap structure-specific endonuclease 1)
- FN3K (fructosamine 3 kinase)
- GABRR2 (gamma-aminobutyric acid type A receptor subunit rho2)
- GP2 (glycoprotein 2)
- GRB10 (growth factor receptor bound protein 10)
- GRM5 (glutamate metabotropic receptor 5)
- HADHB (hydroxyacyl-CoA dehydrogenase trifunctional multienzyme complex subunit beta)
- HCG4 (HLA complex group 4)
- HLA-DRB6 (major histocompatibility complex, class II, DR beta 6 (pseudogene))
- IGF2R (insulin like growth factor 2 receptor)
- LAMB4 (laminin subunit beta 4)
- LDB3 (LIM domain binding 3)
- LINC00588 (long independently transcribed non-coding RNA 588)
- MAMLD1 (mastermind like domain containing 1)
- OPRM1 (opioid receptor mu 1)
- PARP2 (poly(ADP-ribose) polymerase 2)
- PCLAF (PCNA clamp associated factor)
- PGRMC1 (progesterone receptor membrane component 1)
- PRKACA (protein kinase cAMP-activated catalytic subunit alpha)
- PXN (paxillin)
- PYGL (glycogen phosphorylase L)
- RREB1 (ras responsive element binding protein 1)
- SBSPON (somatomedin B and thrombospondin type 1 domain containing)
- SGF29 (SAGA complex associated factor 29)
- SLC26A1 (solute carrier family 26 member 1)
- TMT1A (thiol methyltransferase 1A)
- UBR7 (ubiquitin protein ligase E3 component n-recognin 7)
